Organism: Homo sapiens
Source: Harmonizome dataset NIBR DRUG-seq U2OS MoA Box Gene Expression Profiles
Set type: drug perturbation
Association: gene-drug perturbation associations by differential expression of gene following drug perturbation
Measurement: gene expression by RNA-seq

Increased expression (9):
RPL32, AKR1B15, RPL31, RPS28, CKLF, PPDPF, GNG5, RTRAF, SRP14

Gene list: BA-95-YU85_0.01uM
Dose=0.01uM, Bag-956, Phosphatidylinositol 3-Kinase (PI3K) Inhibitors;Phosphoinositide dependent Kinase (PDK) 1 Inhibitors targeting AKT1, PDPK1, PIK3CA, PIK3CD, ATR (Novartis, 24882589)
Link: https://pubchem.ncbi.nlm.nih.gov/compound/24882589
